CB-16-JO93_0.01uM
Homo sapiens, Harmonizome dataset NIBR DRUG-seq U2OS MoA Box Gene Expression Profiles

Dose=0.01uM (Novartis)

Set type: drug perturbation
Association: gene-drug perturbation associations by differential expression of gene following drug perturbation
Measurement: gene expression by RNA-seq

Increased expression (6):
PPDPF, FBXW5, BATF, APRT, RNF39, RPL31

Decreased expression (9):
TPST2, MTCH2, EMC10, FAM171A1, HAGH, CDCA4, GLG1, TNFSF9, RPL30
